Gene set: RAB30-AS1-ASO_G0246067_AD_09-DEGs
Species: Homo sapiens
Database: Enrichr library FANTOM6 lncRNA KD DEGs
Set type: genes differentially expressed after knockdown, knockout, mutation or overexpression of the named gene
Resource: https://fantom.gsc.riken.jp/6/

Up-regulated or higher (5):
CACFD1, SNORD114-20, SOX9, UBXN6, ZNF17

Down-regulated or lower (570):
ABCA2, ABCB10, ABHD17A, ABLIM1, ACBD3, ACSF3, ACTR3B, ADARB1, ADCY3, ADCY9, ADD1, ADGRA3, ADIPOR1, ADO, AFDN, AGFG1, AHCYL1, AKAP17A, AKT1, AMFR, ANKRD40, ANKS1A, APCDD1, ARHGAP8, ARHGEF10,
ARHGEF11, ARID1B, ARL8A, ARRDC2, ASAP2, ATP10A, ATP11B, ATP6V0A2, ATP8B1, ATP9A, ATPAF1, ATXN1L, ATXN7, AXIN1, B3GLCT, B3GNT2, BACE2, BAIAP2-DT, BAP1, BATF3, BCAR1, BCAR3, BCL7C, BCOR, BCR,
BMI1, BMP2K, BNC1, BRD4, BRD7, BRI3, BRPF3, BTBD6, BTBD7, C11orf68, C19orf47, C2CD2, CAB39, CABLES2, CAPN10, CARD10, CARS2, CASD1, CBFA2T2, CBFB, CCDC149, CCM2, CCNG2, CCNYL1, CCSAP,
CCZ1, CDC16, CDC34, CDC42BPB, CDC42SE2, CDK9, CDKN2D, CDR2, CEP170B, CEP55, CERK, CERS6, CHAF1A, CHMP4B, CIB2, CLIP2, CLIP4, CLK2, CNOT11, CNOT6, COLEC12, CPNE2, CRIM1, CSGALNACT2, CSNK1E,
CSNK1G2, CSRNP1, CTBP1, CTSZ, CYP27C1, CYTH1, DACT3, DAZAP1, DCAF15, DCHS1, DDX42, DDX51, DEAF1, DENND2A, DENND3, DENND4B, DENR, DEXI, DGKZ, DHX32, DIAPH1, DICER1, DIRAS1, DLG1, DMWD,
DNAAF5, DNAJA4, DNAJB5, DNAJC13, DNAJC25-GNG10, DNLZ, DNM2, DNMT3A, DOCK5, DOK6, DOT1L, DPY19L4, DTNBP1, DUSP5, DVL3, DYNLL2, DYRK2, E2F4, ECI1, EEIG2, EFHD2, EI24, EIF4E3, EIF4ENIF1, ELK4,
ENAH, ENPP1, ERF, ERFE, ERMP1, ETS1, EVC, EVI5L, EXOSC6, FADS3, FAM107B, FAM149A, FAM168B, FAM171A1, FAM171A2, FAM89A, FAM89B, FARP2, FBH1, FBN1, FBXL14, FBXW4, FBXW5, FBXW8, FGF5,
FOXF2, FOXK2, FOXN3-AS1, FOXO3, FOXP4, FRMD6-AS2, FRS3, FUBP3, FXR2, FZD3, FZD7, FZD8, FZR1, GAPVD1, GBA2, GIPC1, GJC1, GLIS2, GLRX5, GLTP, GNA12, GNAI2, GNAQ, GNB1, GOLM1,
GPCPD1, GPRIN1, GPSM1, GRAMD4, GRB10, GRK6, GSK3A, GTF3C4, GTPBP2, GXYLT1, HABP4, HAPSTR1, HDAC3, HDGFL3, HEBP2, HECTD4, HGSNAT, HNRNPL, HNRNPUL2, HOMER3, HOXD13, HSPG2, HUNK, IFT54, IGDCC4,
IMPA2, INAFM1, INAFM2, INPP4A, INSIG1, IRAK1, IRF2BP1, IRF2BPL, ITGB5, ITPK1, JMJD8, KALRN, KAT2B, KCMF1, KCNIP3, KCNMB4, KCTD15, KCTD17, KCTD2, KCTD3, KDM3B, KDM4B, KIAA1549, KIAA2013, KIF1C,
KLHDC10, KLHL17, KLHL2, KLHL5, KMT5A, LAMC1, LAPTM4B, LIMK1, LMLN, LRP5, LRP8, LRRC75B, LRRC8A, LRRK1, LZTS2, MACROH2A1, MAFG, MAFK, MAN1C1, MAP3K1, MAP3K3, MAP3K4, MAP4K3, MAP6D1, MAPK12,
MAPK3, MARCHF2, MARCHF8, MARK2, MARVELD1, MBD2, METRN, MFHAS1, MFSD12, MFSD6, MICALL1, MIR152, MIR638, MMP17, MOGS, MPND, MRGBP, MSANTD3, MSRB2, MSX1, MTCL1, MTCL2, MTERF3, MTSS2, MTURN,
MYLIP, MYO5A, MYO9B, N4BP1, NACC1, NADK, NAGLU, NCK2, NCKAP1, NCOA6, NCS1, NECTIN1, NELFB, NIPA1, NPHP3, NPLOC4, NPTX1, NR4A2, NRIP1, NSMF, NT5DC3, NUDT3, OAF, OLFM2, OSBP,
OSBPL10, OSGIN2, PABPN1, PACS1, PACSIN3, PAQR3, PAXBP1, PBRM1, PCNX2, PDE8B, PDXK, PDXP, PELI3, PER2, PGAM5, PHC1, PHF10, PHF20L1, PI4KA, PIEZO1, PIK3CA, PINK1, PIP4K2A, PITPNM1, PITX1,
PKD2, PKN1, PKN3, PKP4, PLCB4, PLCL2, PLEKHO1, PLXNA1, POGK, POMGNT1, PPFIA1, PPP1R12C, PPP1R14B, PPP1R9B, PPTC7, PRDM4, PREX1, PRKACA, PRKAR2B, PRR5-ARHGAP8, PRRX2, PTP4A2, PTPN12, PTPRJ, QKI,
QSOX2, RAB11FIP2, RAB15, RAB22A, RAB31, RAB3IL1, RAB40C, RABL6, RALGAPA2, RALGDS, RAPGEF1, RASA3, RASSF3, RCE1, RECQL4, REXO1, RILPL1, RMI2, RNF144A, RNF152, RNF157, RNF166, RNF217, RNF220, ROCK2,
RP9, RPS6KA1, RRAS, RRP36, RYBP, RYK, SAMD4B, SBF1, SCARA3, SCN1B, SELENON, SEMA3F, SENP3, SET, SGMS2, SGPP1, SGSM2, SH2B2, SH3GL1, SH3GLB2, SHANK1, SIK3, SIPA1L2, SIRT1, SIX2,
SLC12A4, SLC15A4, SLC24A3, SLC25A23, SLC25A29, SLC25A42, SLC2A4RG, SLC35D2, SLC36A4, SLC41A2, SLC49A3, SLC66A2, SLC6A8, SLC71A3P, SLK, SMARCC1, SMARCD2, SMURF1, SNF8, SNTA1, SNTB2, SNX25, SNX30, SOBP, SOWAHC,
SOX12, SPIRE1, SPOPL, SPPL2A, SPRING1, SRF, SRP68, SRRD, SRRM2, SRSF9, SRXN1, SSBP4, SSH1, ST3GAL2, ST3GAL5, STAC, STAT5B, STK11, STK40, STRBP, STRN, STRN4, STUB1, STX2, STXBP5,
SUSD1, SYNC, TAB2, TACC1, TADA2B, TAF5L, TAFA5, TAPT1, TATDN2, TBC1D1, TBC1D10B, TBCEL, TCEA2, TCF7L1, TDRD7, TERF2, TESK1, TEX261, TFEB, TGFBR1, THAP11, TIGD5, TLE5, TLN1, TM9SF3,
TMCC1, TMEM132A, TMEM203, TMEM259, TMEM54, TPRG1L, TRAK1, TRAPPC10, TRIM33, TRIOBP, TSR3, TTC19, TTLL11, TTLL12, TUB, TYRO3, UBA2, UBAC1, UBE2H, UBE2S, UBE3C, UBP1, UBQLN4, UBTD2, UBXN2A,
UCK1, UGCG, ULK2, URI1, USF3, USP12, USP24, USP31, USP48, VASH1, VKORC1L1, VPS37D, VPS54, WRNIP1, WWC1, WWP1, XPO6, YRDC, ZBED4, ZBTB34, ZBTB9, ZC3H12C, ZCCHC3, ZDHHC18, ZDHHC2,
ZFAND2A-DT, ZFP91, ZFTA, ZHX3, ZMYND19, ZNF202, ZNF318, ZNF358, ZNF395, ZNF469, ZNF48, ZNF598, ZNF609, ZNF639, ZNF641, ZNF652, ZNF746, ZNF768, ZNF777, ZXDC
